# Cortex Coexpressed Gene Module 1 PMID17101986

Organism: Homo sapiens
Source: Enrichr library HDSigDB Human 2021
Set type: gene signatures collected for Huntington's disease research
Resource: https://www.hdinhd.org/

Genes (339):
AAK1, ABHD14A, ABI2, ACAT2, ACOT7, ACYP1, ADD2, ADD3, AK6, AKAP6, ALG3, AMD1, AMPH, ANGPT2, ANK2, ANKMY2, AP3B2, ARHGAP44, ATP1B2, ATP6AP2, ATP6V0C, ATP6V1A, ATP6V1E1, ATP6V1H, ATP9A,
ATXN10, ATXN7L1, ATXN7L3B, AUH, AZIN1, BEX4, BLVRA, BNIP3, BRD8, BSG, C1QBP, CACNB2, CALM1, CALM2, CALM3, CAP2, CASC3, CCDC28A, CCKBR, CDC123, CDC42EP4, CDH13, CDK17, CDK5R1, CDK7,
CEP170B, CERS6, CHD4, CLK3, CNTN2, COPA, COPS5, COX5A, COX6A2, COX7B, CRMP1, CRYZ, CYFIP2, DCTN3, DDX1, DIP2C, DLG3, DMXL2, DNAJA1, DNM1L, DPM1, DPY19L1, DTNA, DYNC1I1, DYNC1I2,
DYRK2, EFNA3, EIF1B, ELOVL5, ENSA, EOLA1, EOLA2, EPHA5, FAM107A, FAM234B, FARSA, FBXO28, FGF12, FIBP, G3BP2, GABRB3, GABRG2, GATM, GET1, GFAP, GIGYF2, GIPC1, GLS, GNAI1, GNAQ,
GNB1, GOT2, GPKOW, GPRASP1, GPX4, GRIA1, GRIN2A, GRSF1, GTF3C1, GYG1, HAGH, HEXA, HHLA1, HIP1R, HIVEP1, HLF, HMGCS1, HPS1, HSP90AB1, HSP90AB3P, HSPA8, IDS, IMMT, INPP4A, IPO5,
ISCA1, ITIH4, KANK1, KAT5, KCNJ6, KCNJ9, KIF17, KIF3A, KIF3C, KIFAP3, KIFBP, KLHDC3, KLKB1, LARGE1, LBP, LIG4, LPIN1, LRP6, LRPPRC, LRRTM2, MACIR, MAD2L1BP, MAP1B, MAP2, MAP2K1,
MAP2K4, MAP2K5, MAP4, MARCKSL1, METAP1, MMP25, MOAP1, MORF4L2, MPC2, MRPL3, MTMR9, MTOR, MUC3A, MUC3B, MXI1, MYCBP2, MYOM1, MYRIP, NAPG, NDEL1, NDUFAB1, NDUFS2, NDUFS4, NDUFV1, NDUFV2,
NEBL, NECAP1, NKRF, NOC2L, NOLC1, NPTN, NRCAM, NRXN1, NSF, NT5C2, NTRK3, NUP88, OCRL, OGA, OPTN, OTUD4, OXCT1, PAFAH1B1, PAK1, PAK3, PARG, PCMT1, PEX11B, PFN2, PHF1,
PHLDB1, PITPNB, PLD3, PLEKHB2, PLXNA2, PNOC, POLR2F, PPFIA2, PPP1R2, PPP1R2B, PPP1R2P1, PPP3CB, PPP3CC, PPP5C, PRDX2, PREPL, PRKCB, PRKCI, PSMC6, PSMD7, PSME3, PSPH, PTPN3, PTPRO, PTPRS,
RAB11A, RAB14, RAB1A, RAB33A, RAB3A, RAB40A, RAB40AL, RAB40B, RAB6A, RAB6C, RAB6D, RAD51C, RANBP9, RAP1GDS1, RAP2A, RAP2B, RGS4, RGS7, RHCE, RHD, RNASEH2B, RNF11, RNF41, RNMT, RO60,
RRAGA, RTCA, RTF1, RTN1, RTN4, RWDD2A, RYR1, S100B, SARAF, SARS1, SC5D, SCAMP5, SCG5, SEC23A, SEMA4F, SEMA6A, SIAH2, SKAP2, SKP1, SLC17A7, SLC1A1, SLC25A4, SLC30A9, SLC6A15, SLC6A8,
SLC7A1, SLF2, SMAP1, SMARCA2, SNU13, SORL1, SPRYD7, SRD5A1, SSPN, STK39, STX12, SUCLA2, SUMO1, SUMO3, SUPT4H1, SYN2, TAF9, TAGLN3, TBCC, TBPL1, TCEA2, TCF12, TESK1, TIMM17A, TM2D1,
TMEM94, TRIM37, TRIM44, TTC3, TUBA3C, TUBA3D, TUBA4A, UBE2D2, UBE2E3, UBE2G1, UBE2M, UBE2N, UBE2NL, UBE2V2, UBE3A, UBL4A, UQCRC1, UQCRFS1, UQCRFS1P1, USP2, VAMP2, VBP1, VDAC1, VDAC3, VIP,
WASL, WBP2, WDR13, WTAP, XPA, YWHAE, ZER1, ZHX2, ZHX3, ZNF146, ZNF24, ZNHIT3, ZRSR2, ZRSR2P1

Study: PMID:17101986
